24hr gemfibrozil
Rattus norvegicus, Enrichr library TG GATES 2020

Set type: genes differentially expressed in rat or human cells and tissues after a compound
Resource: https://toxico.nibiohn.go.jp/english/

Genes (451):
Gulo, Lin9, Fxyd7, Lig1, Cdo1, Aass, Rab30, Ift25, Akr1c1, Gpatch4, B4galt5, Cacybp, Elapor1, Pgam5, Lect2, Usp14, Nr3c1, Stac3, Tcn2, Fmo3, Cebpz, Slco1a6, Serpina4, Arhgap11a, Mrpl47,
Slc39a14, Sardh, Dnm1l, Ppil3, Cpt2, Copg2, Acot7, Colq, Mterf4, Pkib, Fhip2a, Oaf, Smn1, Cyb561, Mrps27, Enc1, Spry1, Cxcl13, Atp6v1d, Rfwd3, Hyou1, Pdia3, Slc25a20, Slc39a4, Prkd3,
Hdc, Epha2, Ech1, Ethe1, Snrpd1, Zwint, Pak1ip1, Rnf168, Cyp27a1, Pmm1, Rbm48, Nop58, Dtl, Col1a2, Prodh2, Acot3, Hat1, Cenpu, LOC102549203, Ciao2b, Ptrh2, Calcrl, Lepr, Klkb1, Aig1,
Nsd3, Hdhd2, Lamc1, Gpt2, Mmd2, Slc13a3, Cpt1b, Stk24, Xtbd1, Baz1a, Slc6a6, Tusc3, S1pr1, Mtmr4, Atp2b2, Prodh1, Prkab1, Slc17a4, Fam216a, Extl1, Smc4, Dmgdh, Chchd6, Rrs1, Apoa5,
Tmem50b, Prelid3b, Lpcat3, Awat1, Atat1, Ro60, Kng2, Cyp2t1, Pdia6, Dio1, Phf6, Crem, Sparcl1, Rnf39, Vrk1, Rcan1, Lims2, Atp11c, Rad23a, Sqor, Gde1, Qpct, Aarsd1, Uhrf1, St3gal1,
Acadsb, Bace1, Ddx39a, Lgr4, Mtmr7, Acot1, Slc22a5, Pagr1, Dus2, Hscb, Zfp697, Angptl4, Vps36, Ugt2b34, Lrrfip1, Nfil3, Lysmd2, Tmem120a, Faap20, Plin5, Gtf3c3, Setd4, Onecut1, Fads2, Tor3a,
Hnrnph1, Eci1, Slc17a2, Mcm4, Idh2, Pon3, Itih1, Nectin3, Myo5b, Decr2, Pik3c2g, Naa10, Myo1b, Coq8a, Igfals, G0s2, Acyp1, Tmem97, Nagk, Snrpf, Cyp4a1, E2f1, Slco1b2, Ldhd, Mcm8,
Nbn, Rrp15, Zdhhc2, Jmjd6, Mgam, Nt5e, Tomm5, Cirbp, Peli2, Dhtkd1, Zfp367, Miox, Mgll, Cyp4a3, Plpp2, Rnase4, Cdca7, Lsm3, Rnd2, Adh4, Decr1, Kmt5a, Tmem62, Abcc2, Trim59,
Rbbp8, Mad2l1, Rad18, LOC100911946, Ptprf, Hfe, LOC100911038, Mrpl49, Nrg1, Fga, Snrpa, Nif3l1, Acp5, Stard13, LOC102546784, Alcam, Dlgap1, Cxcl12, Dsn1, Vwa8, Cbx5, Slc25a23, Aqp11, Gpr146, Fam149a,
Scpep1, Hmgn2, Hpf1, S100a13, LOC501038, Nupr1, Mrpl12, Selenop, Cpsf2, Papss2, Srd5a1, Gale, Ctf1, Omd, Adig, Mcrip2, Ceacam1, Hacd1, Mx2, Hnrnpa1, Plin2, Pdia4, Dact2, Cyp4f4, St6galnac3,
Sec63, Gcnt2, Ero1b, Cidea, Smc2, Slc38a3, Nup43, Ccne2, Pcsk6, Slc1a4, Cacna2d3, Adam15, Rcan2, Smco4, Ndc1, Timm9, Otc, Nrep, Ass1, Cryl1, Abhd1, Gm2a, Mcm5, Bmf, Coq10a,
Hirip3, Acot2, Rfc3, Thg1l, Mdm2, C1h9orf40, Cdip1, Mims2, Sltm, Unkl, Rfc2, Abca8a, Arl6ip4, Dennd2d, Dpy19l3, Arhgap6, Cdca5l1, Cpt1a, Inhbe, Gls2, Cystm1, Calr, Adam22, Pno1, Adh7,
Ddx18, Slc13a4, Gss, Slco1a1, Dynlt3, Timm17a, Fitm2, Dnase2b, Col1a1, Helz2, Ccdc34, Fmo1, Aspg, Spag9, Rbl1, Hadhb, Eef1e1, LOC100909491, C18h18orf54, Gins1, Orc6, Nat8f4, Hsp90b1, Znrf2, Haus6,
Htatip2, Notch2, C2h4orf46, Ten1, U2af1, Nrbp2, Acot4, Mrps18b, Mrto4, Slc35e3, Cep76, Ahsa1, Tmem14c, Aco1, Pank1, Wfdc3, Gtf2f1, Slc37a4, Fads1, Mcts2, Dtymk, Cemip, Slc2a2, Aldh1a1, Tef,
Plek2, Stip1, Rfc5, Crot, Agtrap, Sebox, Gpatch11, Krt87, Cdt1, Crat, Chrna2, Aldh1l2, Ncapd2, Ppp2r2b, Nceh1, Cenpt, Chic1, Serpina3m, Tubb4b, Hsph1, Vnn1, Zfand2a, Sass6, Aldh1b1, Erp44,
Mgme1, Ppcs, Snx10, Ehhadh, Olfml1, Sox4, Thrb, Impa2, Mgat4b, Ivd, Rtn4rl2, St6gal1, Dapk1, Hadha, Gstp3, Ildr2, N4bp2, Aldh2, Usp10, Cct6a, Ca14, Acaa2, Sel1l, Aplnr, Adh1c,
Rarb, Odc1, Psmd14, Anxa7, Pklr, Il36b, Coq5, Ints2, Cyp2d4, Mrpl45, C2cd2, Pcna, Slc46a1, Npas2, Pex11a, Pcmtd1, Bcl7c, Dlgap5, Gata6, Xpnpep2, Sgcb, Cited2, MCHM2, Macrod1, Hsdl2,
Gid4, Me1, Cct8, Ndufaf4, Timm21, Gdf11, Zfp267, Cyfip2, Dstl1, Mpc1, Prim2, Polr1f, LOC102550606, Pdk4, Spmip11, Tsc22d1, DYNLT1A, Bhlhe40, Pgp, Mgmt, Txnrd1, Cyp26a1, Sox11, Trmt6, Il6st,
Apex1
